LJP005 HS578T 3H-AS-601245-0.37
Homo sapiens, Enrichr library LINCS L1000 Chem Pert

Set type: genes differentially expressed after treatment with a drug or compound
Resource: https://clue.io/

Up-regulated or higher (31):
ABAT, ACTN1, ADAM28, AHCYL1, BCHE, CD14, DEGS1, DNAJA3, GRAMD1C, H2BC12, HNRNPD, HOXA10, HS3ST1, HTATIP2, MAGEB2, MAN1C1, MMP7, MRPS2, MS4A6A, PSAP, RNASE6, S100A12, SELL, SLC15A2, SORD,
SOX9, SRSF11, TBC1D4, TJP2, TPD52L1, VCAN

Down-regulated or lower (24):
AMIGO2 TFRC SFRP1 MXI1 PIM1 ADM TPM4 APOE ASS1 AURKA CLIC5 TNS3 MAN1A1 PCP4 PEG10 CSRP2 CAV1 SPP1 CEP15 MET LGALS3 AUTS2 ID2 IRS1
